Rapamycin_NCI-H661
Homo sapiens, Harmonizome dataset Tahoe Therapeutics Tahoe 100M Perturbation Atlas

Rapamycin perturbation in NCI-H661 cell line (Tahoe Therapeutics)

Set type: drug perturbation
Association: gene-drug perturbation associations by differential expression of gene following drug perturbation
Measurement: gene expression by RNA-seq

Increased expression (100):
ZNF292, ZFAND3, TSC22D2, RERE, PLPP1, UACA, PGAP1, GALNTL6, FNDC3B, FBXO11, PHIP, STRN3, KDM2A, NFKBIA, COG5, SMG1, TRIO, APP, PPP4R1, ATRN, RAPGEF2, NEBL, GMDS, PHF3, PICALM,
EPRS1, ANKRD33B, MED13L, WWC2, FAT1, ARID4B, PPP1R12A, SRPK2, DYRK1A, PTPN12, GARS1, UBE3C, ENAH, ZSWIM6, PABPC1, ARIH1, SUPT5H, HDAC9, TAF1D, EEF2, RAB7A, CTBP2, DENND4A, SAMD4A, SBF2,
MAP4, AKAP13, LAMC1, CHD7, UBE2G1, MKLN1, BRWD1, ARHGAP21, UTRN, MYH9, KMT2C, SMYD3, NXN, PTPN14, PUM2, LYST, ITCH, CDC73, CDK13, NSMCE2, NCOR2, HNRNPDL, USP3, ARID1A, DYNC1H1,
EGFR, DIDO1, KLF7, ARHGEF12, KMT2E, IGF2BP3, POLR2A, RAB3GAP1, KLC1, ZNF638, HNRNPU, USP25, SIPA1L3, MTF2, TBC1D22A, DST, UBR5, FAM168A, SCAF4, TAF4, PTPRJ, CNOT1, SEMA3C, PRTG, WAC

Decreased expression (100):
- CADM2 (cell adhesion molecule 2)
- ERBB4 (erb-b2 receptor tyrosine kinase 4)
- VIM (vimentin)
- PCDH9 (protocadherin 9)
- COL3A1 (collagen type III alpha 1 chain)
- ADGRL2 (adhesion G protein-coupled receptor L2)
- CTNNA3 (catenin alpha 3)
- GPC3 (glypican 3)
- CDH6 (cadherin 6)
- TMSB10 (thymosin beta 10)
- RBMS3 (RNA binding motif single stranded interacting protein 3)
- GAPDH (glyceraldehyde-3-phosphate dehydrogenase)
- MKI67 (marker of proliferation Ki-67)
- HSP90AA1 (heat shock protein 90 alpha family class A member 1)
- TPT1 (tumor protein, translationally-controlled 1)
- CDH10 (cadherin 10)
- MDK (midkine)
- HSPA5 (heat shock protein family A (Hsp70) member 5)
- GNAS (GNAS complex locus)
- RPS8 (ribosomal protein S8)
- RPS16 (ribosomal protein S16)
- ADGRV1 (adhesion G protein-coupled receptor V1)
- LRRC4C (leucine rich repeat containing 4C)
- SEMA3A (semaphorin 3A)
- ROBO1 (roundabout guidance receptor 1)
- COL11A1 (collagen type XI alpha 1 chain)
- NUCKS1 (nuclear casein kinase and cyclin dependent kinase substrate 1)
- TOP2A (DNA topoisomerase II alpha)
- ACTG1 (actin gamma 1)
- FOXP2 (forkhead box P2)
- RPLP0 (ribosomal protein lateral stalk subunit P0)
- H1-0 (H1.0 linker histone)
- PROS1 (protein S)
- RPLP1 (ribosomal protein lateral stalk subunit P1)
- RPS6 (ribosomal protein S6)
- MPG (N-methylpurine DNA glycosylase)
- NR2F1 (nuclear receptor subfamily 2 group F member 1)
- GULP1 (GULP PTB domain containing engulfment adaptor 1)
- RPS24 (ribosomal protein S24)
- KDM3A (lysine demethylase 3A)
- HNRNPA2B1 (heterogeneous nuclear ribonucleoprotein A2/B1)
- FST (follistatin)
- RPL34 (ribosomal protein L34)
- COL1A2 (collagen type I alpha 2 chain)
- AHNAK (AHNAK nucleoprotein)
- COL5A2 (collagen type V alpha 2 chain)
- PSMA7 (proteasome 20S subunit alpha 7)
- ENO1 (enolase 1)
- SFRP4 (secreted frizzled related protein 4)
- TMSB4X (thymosin beta 4 X-linked)
- RPS21 (ribosomal protein S21)
- RPS12 (ribosomal protein S12)
- ASPM (assembly factor for spindle microtubules)
- PCLO (piccolo presynaptic cytomatrix protein)
- RPL26 (ribosomal protein L26)
- MARCKS (myristoylated alanine rich protein kinase C substrate)
- RPL35A (ribosomal protein L35a)
- RPL37 (ribosomal protein L37)
- CALR (calreticulin)
- IMMP2L (inner mitochondrial membrane peptidase subunit 2)
- RPL11 (ribosomal protein L11)
- GREB1L (GREB1 like retinoic acid receptor coactivator)
- CALM2 (calmodulin 2)
- DEK (DEK proto-oncogene)
- HMCN1 (hemicentin 1)
- FTL (ferritin light chain)
- RPL19 (ribosomal protein L19)
- HMGB1 (high mobility group box 1)
- PCDH7 (protocadherin 7)
- IRF2BP2 (interferon regulatory factor 2 binding protein 2)
- TUBA1B (tubulin alpha 1b)
- ARHGAP15 (Rho GTPase activating protein 15)
- ARL6IP1 (ARL6 interacting reticulophagy regulator 1)
- TUBB (tubulin beta class I)
- B2M (beta-2-microglobulin)
- TAX1BP1 (Tax1 binding protein 1)
- HMGB2 (high mobility group box 2)
- RPS19 (ribosomal protein S19)
- MYL12B (myosin light chain 12B)
- SOX2 (SRY-box transcription factor 2)
- USH2A (usherin)
- ALDH1A1 (aldehyde dehydrogenase 1 family member A1)
- MED12L (mediator complex subunit 12L)
- MEIS2 (Meis homeobox 2)
- ZNF385D (zinc finger protein 385D)
- RPL31 (ribosomal protein L31)
- PDE4D (phosphodiesterase 4D)
- KCTD16 (potassium channel tetramerization domain containing 16)
- NRG1 (neuregulin 1)
- MACROD2 (mono-ADP ribosylhydrolase 2)
- AKAP12 (A-kinase anchoring protein 12)
- P4HA1 (prolyl 4-hydroxylase subunit alpha 1)
- NCAM2 (neural cell adhesion molecule 2)
- NF1 (neurofibromin 1)
- PARD3B (par-3 family cell polarity regulator beta)
- RPL18 (ribosomal protein L18)
- SOX5 (SRY-box transcription factor 5)
- NAMPT (nicotinamide phosphoribosyltransferase)
- HSP90B1 (heat shock protein 90 beta family member 1)
- PRELID2 (PRELI domain containing 2)
